# GSE183271 2 V 3 NICOTINAMIDE MOUSE

Organism: Mus musculus
Source: Enrichr library RummaGEO DrugPerturbations 2025
Set type: genes differentially expressed after treatment with a drug or compound
Resource: https://rummageo.com/

Up-regulated or higher (437):
Pole, Rpl18a, Josd2, Ctxnd2, Card9, Rpl30, Arrb2, Mtres1, Efcab6, Nop9, Aptx, Emc8, Acsm4, Slc10a4, Gstt4, Padi6, Ak7, Pradc1, Ssbp1, Riiad1, Smpd1, Dnpep, Mrps24, Rpl31, Abcb6,
Mrpl54, Gtsf1l, Ost4, Gdap1l1, Rmp24, Cct5, Mrpl51, Coa7, Med29, Elp5, Spns1, Dctn6, Mrto4, Arfrp1, Tti2, Fam162a, Hint1, Pick1, Mlycd, Ttc34, Aldh2, Leng1, Ndufb9, Spink8, Stmn1,
Ndufa7, Rpl19, Ndufaf3, Alkbh3, Ccdc27, Rps13, Mrpl58, Fen1, Rps16, Psma3, Prelp, Kash5, Txnl4a, Cpsf4l, Gpr35, Tyms, Rps5, Rpl7a, Tamm41, Ccdc180, Pyurf, Rps27a, Dnajc24, Batf3, Ninj2,
Tomm22, Polr1h, Tmem208, Lamtor4, Naca, Pfdn6, Rps10, Dmap1, Rec114, Exosc4, Bcl2l12, Rpl39, Rps25, Park7, Ccnf, Saysd1, Ston2, Lin7b, Mrps25, Ndufa9, Fxyd5, Cox5b, Rpl12, Ntmt1, Cox4i1,
Psmb10, Slc4a3, Cela2a, Coq6, Supt4a, Cdc123, Itgb1bp1, Soat2, Tm4sf1, Flad1, Spats1, Pdf, Uck2, Atp5mf, Marco, Bloc1s1, Tfip11, Cox16, Chchd2, Rps4x, Rps20, Spock1, Rpl23, Rgs20, Csf1r,
Slc7a7, Nol12, Amn1, Clpb, Mvd, Kcnab2, Rps26, Ddrgk1, Rab4b, Ndufs7, Atp5f1e, Trem2, Skap1, Dtymk, Necab1, Vangl1, Vtn, Zfp414, Catsper3, Pex39, Saxo5, Kcnj13, Ndufv2, Psmb7, Anxa6,
Acot7, Ptges3l, Ebi3, Tmc4, Polr2e, Dctn1, Commd4, Polr1d, Nherf1, Ccdc107, Amz1, Rpl26, Mymx, Enox1, Syngr4, Whr1, Edf1, Jpt1, Rpl5, Pigq, Tbc1d10b, Izumo4, Eif1ax, Ankrd39, Oscar,
Vkorc1, Mix23, Tnfaip3, Ptpn18, Iqcf1, Sdhb, Hint2, Zswim7, Dkk1, Timm9, Rpl27, Rnaseh2a, Ndufs6, B3gnt8, Nudt8, Dedd2, Ndufa8, Hexd, Atraid, Rasl10b, Mok, Mylpf, Gpr19, Rpl10a, Mast3,
Zmat5, Ptgis, Mrpl36, Igfals, Dnajc17, Otub2, Paip2, Tango2, Fam174c, Szrd1, Figla, Bloc1s2, Tsacc, Dhx58, Ndufb4, Psmc3ip, Rps9, Chmp2a, Sh3bgrl3, Lamtor2, Psmb1, Tmx2, Ppil3, Spata19, Hpd,
Tmem167, Ap2s1, Oxtr, Hps6, Tmem217, Mrpl11, Trappc5, Lrrc59, Rfc2, Dpcd, Atp5mc1, Mrpl46, Amdhd2, Klhdc10, Mrpl14, Dkk2, Yif1b, Mrpl22, Mrps6, Eef1akmt1, Zfp593, Fbxl13, Ndufs2, Nudc, Pacc1,
Use1, Dus3l, Hfe, Eif3h, Reep5, Ccdc167, Fsbp, Gtsf1, Spc24, Sar1a, Dexi, Snph, Hspb3, Atp6v1f, Cyb5a, Cotl1, Cep131, Ddx49, Rpl36, Iqcf5, Myo7a, Gast, Mkks, Shf, Supt20,
Abcf3, Got1l1, Micos13, Smim8, Acy3, Rpl8, Prss12, Gramd2b, Mien1, Tor3a, Lsm4, Lamtor5, Mars1, Rps17, Mrpl52, HLA-DOA, Lct, Ctxn2, RNASET2, Mea1, Srm, Cox19, Ggact, Eloc, Agpat2,
Dnajc30, Tln1, Drap1, Nosip, Mrpl17, Atp5mk, Med9, Eif6, Ptrh2, Rplp1, Adcy10, Tctn3, Parp14, Pawr, Morn2, Pex11g, Rida, Tomm7, Psma6, Dcdc2c, Pafah1b3, Dydc2, Cdkn3, Capns1, Cisd3,
Ncln, Hexim2, Psmb6, Dpep3, Emg1, Mrpl55, Psmb4, Clpp, Ccdc124, Mrps12, Txndc9, Tle6, Alkbh7, Ndufb7, Ccdc57, Calm2, Eif4h, Slc67a1, Zbtb8os, Uqcc2, Dynlrb1, Grpel1, Itgae, Ccdc179, Fxyd4,
Aatf, Mrps7, Rnf31, Fam162b, Eif3g, Tgm4, Zscan2, Ccdc83, Czib, Pitpna, Dmbt1, Lhfpl5, Best2, Mrps35, Timm17a, Ppp1r11, Smim41, ZNF566, Rpl36al, Mfsd2a, Sap30bp, Fabp7, Htatip2, Ss18l2, Ppp1r14d,
Vti1b, Susd1, Armc12, Lrrc36, Lrrc51, Vcf2, Tnfrsf17, Cope, Nipal2, Vamp8, Hddc2, Xdh, Mindy4, Slc23a3, Ndufa2, Prorp, Atp5po, Cbr1, Pde6d, Misp3, Mlh1, Rpl6, Ppia, Mrps18c, Yif1a,
Apoc4, Elof1, Qars1, Tfcp2, Fancl, Kat8, Sars2, Aco2, Lyrm1, Apod, Ndufb11, Cstb, Mrpl12, ZNF707, DEFB128, Ppcdc, Tmem126b, Dglucy, Ovol3, Med8, Lyset, Snrnp25, Dhx34, Bud31, Skp1,
Ndufb5, Qrich2, Pctp, Cpne9, Macrod1, Alad, Nhp2, Atp5pd, Foxr1, Rimkla, B4gat1, Chrnb4

Down-regulated or lower (75):
- Abi3bp (ABI family member 3 binding protein)
- Acsl3 (acyl-CoA synthetase long-chain family member 3)
- Adgrg2 (adhesion G protein-coupled receptor G2)
- Arl6ip1 (ADP-ribosylation factor-like 6 interacting protein 1)
- Aspn (asporin)
- Bbs4 (Bardet-Biedl syndrome 4)
- Carnmt1 (carnosine N-methyltransferase 1)
- Ccdc28a (coiled-coil domain containing 28A)
- Ccdc90b (coiled-coil domain containing 90B)
- Cep57l1 (centrosomal protein 57-like 1)
- Clcn3 (chloride channel, voltage-sensitive 3)
- Clptm1l (CLPTM1-like)
- Cpox (coproporphyrinogen oxidase)
- Csmd2 (CUB and Sushi multiple domains 2)
- Csnk2a2 (casein kinase 2, alpha prime polypeptide)
- Dcdc2a (doublecortin domain containing 2a)
- Ddah1 (dimethylarginine dimethylaminohydrolase 1)
- Dnttip2 (deoxynucleotidyltransferase, terminal, interacting protein 2)
- Dtna (dystrobrevin alpha)
- Eif3e (eukaryotic translation initiation factor 3, subunit E)
- Elf2 (E74-like factor 2)
- Ets2 (Ets proto-oncogene 2, transcription factor)
- Fgf1 (fibroblast growth factor 1)
- Foxc1 (forkhead box C1)
- Gata3 (GATA binding protein 3)
- Gjd3 (gap junction protein, delta 3)
- Hoga1 (4-hydroxy-2-oxoglutarate aldolase 1)
- Hsd3b1 (hydroxy-delta-5-steroid dehydrogenase, 3 beta- and steroid delta-isomerase 1)
- Ift57 (intraflagellar transport 57)
- Il7 (interleukin 7)
- Ing1 (inhibitor of growth family, member 1)
- Lmbr1 (limb region 1)
- Lurap1l (leucine rich adaptor protein 1-like)
- Mapkap1 (mitogen-activated protein kinase associated protein 1)
- Mbtps1 (membrane-bound transcription factor peptidase, site 1)
- Meis2 (Meis homeobox 2)
- Mitd1 (MIT, microtubule interacting and transport, domain containing 1)
- Mphosph10 (M-phase phosphoprotein 10 (U3 small nucleolar ribonucleoprotein))
- Mtnr1b (melatonin receptor 1B)
- Nadk (NAD kinase)
- Nap1l4 (nucleosome assembly protein 1-like 4)
- Nfatc1 (nuclear factor of activated T cells, cytoplasmic, calcineurin dependent 1)
- Nupr1 (nuclear protein transcription regulator 1)
- Orai3 (ORAI calcium release-activated calcium modulator 3)
- Osgin2 (oxidative stress induced growth inhibitor family member 2)
- Pak1ip1 (PAK1 interacting protein 1)
- Pcdh19 (protocadherin 19)
- Pcsk7 (proprotein convertase subtilisin/kexin type 7)
- Prkab1 (protein kinase, AMP-activated, beta 1 non-catalytic subunit)
- Psip1 (PC4 and SFRS1 interacting protein 1)
- Ptpn2 (protein tyrosine phosphatase, non-receptor type 2)
- Ptpre (protein tyrosine phosphatase receptor type E)
- Ramac (RNA guanine-7 methyltransferase activating subunit)
- Rbm38 (RNA binding motif protein 38)
- Rgs17 (regulator of G-protein signaling 17)
- Rnf130 (ring finger protein 130)
- Zfp36 (zinc finger protein 36)
- Rsl1d1 (ribosomal L1 domain containing 1)
- Runx2 (runt related transcription factor 2)
- Ryk (receptor-like tyrosine kinase)
- Scg2 (secretogranin II)
- Serbp1 (serpine1 mRNA binding protein 1)
- Sfxn2 (sideroflexin 2)
- Spp1 (secreted phosphoprotein 1)
- Sh3bgrl (SH3-binding domain glutamic acid-rich protein like)
- Slc43a2 (solute carrier family 43, member 2)
- Supv3l1 (suppressor of var1, 3-like 1 (S. cerevisiae))
- Tgfb2 (transforming growth factor, beta 2)
- Tmem71 (transmembrane protein 71)
- Tpm4 (tropomyosin 4)
- Txndc5 (thioredoxin domain containing 5)
- Ubp1 (upstream binding protein 1)
- Zbed3 (zinc finger, BED type containing 3)
- Zbtb7a (zinc finger and BTB domain containing 7a)
- Zc3h8 (zinc finger CCCH type containing 8)

Study: GSE183271
